Organism: Homo sapiens
Source: Harmonizome dataset Carcinogenome Chemical Perturbation Carcinogenicity Signatures
Set type: small molecule perturbation
Association: gene-small molecule perturbation associations by differential expression of gene following small molecule perturbation
Measurement: gene expression by L1000 assay

Increased expression (22):
DNM1 CNPY3 ABHD4 HLA-DMA MAMLD1 E2F2 CCL2 EML3 SNAP25 STMN2 MKNK1 CCNF FRS2 NSG2 PRUNE1 COMP GDF2 A4GALT RELB TP53BP2 CHST8 ATP6V1G2

Decreased expression (20):
SLC35F2, PRPF4, TXNDC9, ANXA2, ENOPH1, CDC45, PDCL3, VDAC1, SORBS3, BASP1, HMG20B, ARID4B, TMEM131, SGK1, LMAN2L, BAD, EIF5B, RXYLT1, FANCF, FGD6

Gene list: CRCGN016_MCF10A.WT.HP_24H:L04
hydrazine sulfate 99.8 um perturbation at 24 h in MCF10A.WT.HP (Carcinogenome)
